Organism: Homo sapiens
Source: Enrichr library Sciplex Drug Perturbation Signatures 2025
Set type: genes differentially expressed after treatment with a drug or compound
Resource: https://jaspar.elixir.no/

Up-regulated or higher (500):
ABCC1, ABCC2, ABCC3, ABCC4, ABCG2, ABHD2, ABTB3, ACADVL, ACIN1, ACYP2, ADAM17, ADAM9, ADCY9, AGO3, AHI1, AK3, AKAP13, AKR1B1, AKR1B10, AKR1C1, AKT3, ALCAM, ALDH1A1, AMMECR1, ANKLE2,
ANKRD17, ANKRD26, ANKRD33B, ANKRD44, ANKS1A, ANKS1B, ANXA4, AP1G1, APP, APTX, ARF4, ARHGAP17, ARHGAP18, ARHGAP5, ARHGAP9, ARHGEF28, ARHGEF3, ARID2, ARIH1, ARL15, ARL5B, ARL8B, ARPC2, ARRB1, ARRDC3,
ASAP1, ASPH, ATOSA, ATP1B1, ATP9B, ATXN3, AUP1, AVL9, B4GALT1, BAX, BAZ2B, BCAP31, BCAS1, BCAS3, BCL2L1, BICC1, BICDL1, BIRC6, BLVRB, BMPR1B, BOD1L1, BRD10, BRWD3, BTRC, C1S,
C2CD3, CACNA2D1, CACNB4, CAMK2D, CAPN12, CAPN2, CARMIL1, CCDC142, CCDC146, CCNY, CD46, CD55, CDC42BPA, CDC50A, CDH17, CDR2, CELF1, CFH, CHCHD3, CHD8, CHD9, CHGB, CHKA, CHPT1, CLCN3,
CLIP2, CLU, CNNM1, CNTN1, CNTNAP3, COL18A1, COL4A4, COL4A5, CP, CPA6, CPEB2, CPLANE1, CPNE4, CST3, CTPS1, CTSD, CUX1, CYFIP2, CYP20A1, CYRIB, CYSTM1, DDB2, DDHD1, DHX32, DIP2C,
DNAH14, DNM3, DNPEP, DOCK4, DOCK5, DOCK9, DRAM1, DST, DSTN, DUSP4, DUSP5, DYNC1LI2, DYNC2I1, ECE1, EGFR, EGR1, EHBP1, EIF4G3, ELF3, ENAH, ENSA, EPB41, EPB41L5, EPHA2, EPHX1,
EPS8, ERBB2, ERC2, ERRFI1, ESYT2, ETF1, ETFA, ETV5, EVA1C, EXOC6B, EYA4, EZR, FAM177A1, FBXL17, FBXL20, FBXL7, FBXO22, FBXO42, FCGBP, FEZ2, FGD6, FGFR1, FIGN, FMNL2, FN1,
FNBP1, FNBP4, FOCAD, FOSB, FOSL1, FRK, FRMD3, FRY, FXYD2, GABARAPL1, GARRE1, GCFC2, GCLC, GCNT2, GCNT3, GLG1, GLS2, GNAQ, GOLM1, GPRC5A, GPX2, GRAMD1B, GTPBP10, HDAC8, HEATR5A,
HERC4, HGD, HIF1A, HIP1, HMBOX1, HMGCS1, HMOX1, HOOK3, HSD17B11, HSD17B12, HSD17B14, HSPD1, HSPG2, IDI1, IL18, INAVA, INPP4B, IQGAP2, ITGA2, ITGAV, ITGB5, ITPR2, JAK1, JDP2, KANK1,
KDM4C, KDM5A, KDM5B, KIF21A, KIF3C, KIFC3, KLF3, KLHL24, KPNA4, LIMA1, LINGO2, LIPH, LITAF, LMCD1, LMNA, LNX1, LOC102724023, LRBA, LRMDA, LRP10, LRP6, LRRC28, LRRK2, LTAP1, LTBP1,
LUC7L, LYRM4, MACF1, MAGI2, MAML3, MAN1A2, MAP1B, MAP3K14, MAPK6, MAPRE1, MARCHF7, MBNL2, MDM2, MEAK7, MEGF8, MFF, MFHAS1, MFSD6, MGLL, MKLN1, MORF4L1, MRTFA, MRTFB, MTA3, MTCH2,
MTHFD1L, MUSK, MYADM, MYH9, MYOF, NAMPT, NAPEPLD, NAV3, NBEA, NBEAL1, NCOA1, NEB, NEDD4, NEDD9, NF1, NFATC3, NGLY1, NIPA1, NOSTRIN, NPEPPS, NPLOC4, NQO1, NR1D2, NR2C1, NR4A1,
NRAS, NRG1, NRP2, NSD3, NT5C2, NTS, NUAK1, NUDC, OGDH, OPA3, OSBPL9, OSGIN2, PACS1, PAPPA, PAQR5, PARM1, PBRM1, PCDHB16, PCSK5, PDLIM1, PDXK, PER2, PGRMC2, PIGL, PLCB1,
PLCB4, PLCD3, PLEKHB2, PLPP1, PLPP3, PLXNC1, PM20D1, POLH, PON2, PPFIA1, PPFIBP1, PPM1D, PPP1R10, PRKCI, PRSS23, PSME4, PTBP3, PTGR1, PTP4A1, PTPN12, PTPN3, PTPRJ, PTPRK, PTPRM, RAB10,
RAB6A, RALGAPA1, RAP1B, RAPH1, RARRES1, RASSF3, RBM15, RC3H1, RIOK3, RNF213, RPRD2, RPS19, RRM2B, RSPO3, S100A10, S100A4, S1PR3, SCAPER, SCD, SDK2, SECISBP2L, SENP6, SERPINB1, SERPINE1, SETBP1,
SFTPA2, SFXN5, SGCD, SH2B1, SH3D19, SIK3, SIPA1L3, SIRT2, SKAP2, SLC12A6, SLC16A3, SLC20A1, SLC22A23, SLC25A21, SLC2A13, SLC2A3, SLC35B4, SLC35D2, SLC35D4, SLC38A1, SLC38A2, SLC41A2, SLC5A3, SLC7A11, SLC7A5,
SLIT3, SLMAP, SMG1, SMIM14, SMURF1, SNX19, SNX25, SNX27, SNX29, SNX6, SOX9, SPATA6L, SPECC1, SPINT2, SQSTM1, SREBF2, SREK1, SRFBP1, SRGAP1, SRGAP2, STAU2, STK38, STOM, STRN3, STX2,
STX5, SUMF2, SVIL, SYAP1, SYBU, SYT1, TACC1, TACC2, TANC1, TANGO6, TAOK3, TAX1BP1, TBC1D4, TBC1D5, TBC1D8, TBXAS1, TCP11L1, TEAD1, TGIF1, THRB, THSD7A, TIGAR, TIPARP, TM4SF20, TMC7,
TMCO1, TMEM120B, TMEM33, TMEM41B, TMEM43, TMPRSS4, TMTC2, TNFAIP8, TNFRSF10B, TNFRSF10D, TNFRSF1A, TNFRSF21, TNFSF15, TNS3, TOM1L2, TP53BP1, TP63, TPD52L1, TPM4, TPT1, TRAM1, TRIO, TRIP12, TSLIG1, TSPAN14,
TTC19, TULP3, TUT4, TWIST2, TXNRD1, UACA, UBASH3B, UBE2H, UGDH, USP53, UTRN, VEZT, VMP1, VPS13D, VPS8, VSIG10, WASF2, WDR70, XPR1, YWHAZ, ZBTB20, ZFAND5, ZFP36L1, ZKSCAN1, ZZZ3

Down-regulated or lower (500):
AAGAB, ABHD18, ACTG1, ACTN4, ADAM10, ADGRG6, AFTPH, AGAP1, AGPAT5, AGR2, AHNAK, AKR1C2, AKR1C3, ALDH3A1, ANAPC11, ANKRD11, ANP32B, AP3B1, APRT, ARHGAP11B, ARHGAP21, ARMH3, ASH1L, ASPM, ASXL2,
ATAD2, ATAD5, ATP1A4, ATP5MC1, ATRX, AUTS2, BAIAP2L1, BAZ1B, BFAR, BICD1, BICRAL, BMP6, BPTF, BRCA1, BRI3BP, BRIP1, BSG, C1QBP, CACUL1, CALR, CAMK1D, CARNMT1, CATSPERB, CBX3, CCDC12,
CCDC57, CCDC88A, CDC25C, CDC27, CDC42BPB, CDCA2, CDK13, CDKAL1, CEACAM6, CEMIP2, CENPB, CENPF, CENPP, CHN1, CKAP5, CLASP2, CLDN2, CLEC16A, CLIP1, CMIP, CMTM8, CNTNAP3B, COX8A, CREB1, CREB3L2,
CRTAC1, CSDE1, CSE1L, CTCF, CTNNA1, CUL3, DCAF7, DCBLD2, DDX46, DDX56, DENND5B, DGKD, DGKH, DHDDS, DHTKD1, DHX57, DIAPH1, DIAPH2, DIAPH3, DIP2B, DLGAP3, DLGAP5, DNAJC5, DNM1, DNM2,
DOCK10, DSG2, DYNC1H1, ECPAS, EEF2, EEF2K, EFNA5, EFTUD2, EGLN1, EIF3H, EIF3K, EIF4G1, ELOF1, EML4, ENO1, ETV6, EXOC1, FAF1, FAF2, FANCA, FANCI, FBL, FER, FLNA, FNDC3A,
FOXK2, FOXP1, FTL, FUS, GABRB3, GALNT15, GANAB, GAPDH, GATAD2A, GDI2, GFPT1, GINS1, GLCE, GNPDA1, GOLGA4, GPATCH8, GPBP1, GPC6, GPHN, GPRIN3, GSTP1, HECW1, HM13, HNRNPC, HNRNPF,
HNRNPL, HNRNPR, HNRNPU, HSDL2, HSF1, HSP90AA1, IARS1, IGF2BP3, IGFBP4, IGSF1, IGSF11, ILF3, IMMP2L, IMMT, INTS7, IREB2, ITFG2, ITGB1, ITSN2, JMJD1C, JPT1, KANSL1, KARS1, KCTD3, KDELR1,
KHDRBS1, KIF11, KIF18A, KIF18B, KIF20B, KIF4A, KLF5, KLHL23, KMT2A, KMT2C, KMT5B, KNOP1, KNTC1, KPNA6, KPNB1, KRT18, KRT7, KRT8, KRT81, KSR1, KTN1, LARGE1, LARP1, LGR4, LIMCH1,
LIMD1, LIN52, LMNB1, LPGAT1, LRIF1, LRP8, LRRC58, MACROD2, MAGI3, MAGT1, MAP3K20, MAP3K21, MAP4, MAP4K3, MAP7, MARK3, MAST4, MBD4, MBTD1, MCPH1, MCU, MED13, MED13L, MED27, MESD,
METTL16, MGST1, MGST3, MINDY2, MKI67, MLLT3, MLPH, MOSMO, MPG, MPHOSPH9, MRPL13, MRPS18B, MTDH, MTHFD1, MTUS1, MUC5AC, MUC5B, MYBBP1A, MYDGF, MYO1E, MZT2A, NAP1L1, NCAPD2, NCAPG2, NCEH1,
NCOA2, NCOR1, NCOR2, NEBL, NEDD8, NEIL3, NIBAN2, NKTR, NLN, NMRAL1, NOP58, NPC1, NR2C2, NRCAM, NRIP1, NSD1, NSD2, NSMCE2, NT5C3A, NUCKS1, NUP160, NUSAP1, OLA1, OPHN1, P4HB,
PA2G4, PABPC1, PACSIN2, PAFAH1B1, PAFAH1B2, PAPSS2, PARD3, PBX3, PCGF5, PCNX2, PDCD11, PDE4B, PDE4D, PDIA3, PDLIM5, PDPR, PDS5A, PDZD8, PFN1, PHB2, PHF21A, PKM, PKN2, PKP4, PLCH1,
PLP2, PLS1, PMEPA1, PNPT1, POLA1, POLK, POLR1A, POLR2L, POTEF, PPIB, PPP3CA, PPP6C, PPP6R3, PRAG1, PRC1, PRDX1, PRELID2, PRKCA, PRKCE, PRKCSH, PRKD1, PRKDC, PRMT3, PRPF8, PRR11,
PRRC2B, PRRC2C, PSMB5, PSMD14, PTGES3, PUM1, QSER1, RAB1A, RABEP1, RABEPK, RAD21, RAD51B, RAI14, RALGAPA2, RANBP17, RANBP2, RBL1, RBM47, RBM6, RDX, REV3L, RFWD3, RFX2, RFX7, RHOBTB1,
RHPN2, RICTOR, RLF, RNASE1, RNF149, RNF216, RNGTT, ROBO1, RORA, RPAP1, RPH3AL, RPL10A, RPL13A, RPL15, RPL18, RPL19, RPL30, RPL32, RPL37A, RPL4, RPL6, RPL7A, RPL8, RPLP1, RPLP2,
RPN2, RPS11, RPS16, RPS2, RPS21, RPS3, RPS5, RPS6, RPS8, RPSA, RPTOR, RRBP1, RSL1D1, RTN4, RTTN, S100A6, SAE1, SAP130, SARAF, SCAF11, SCMH1, SCN9A, SEC22A, SEMA4B, SEPTIN11,
SEPTIN6, SET, SETD2, SETDB1, SF3B2, SHANK2, SHQ1, SKIC3, SLA2, SLC12A2, SLC3A2, SLC6A6, SLTM, SLX4IP, SMAD2, SMAD3, SMCHD1, SMG6, SMIM44, SMYD3, SND1, SNRNP70, SON, SPTBN1, SRRM1,
ST3GAL3, ST6GAL2, STIL, STT3B, STX8, SUMF1, SUPT16H, SYNE2, SYNGAP1, TANC2, TBCA, TBL1XR1, TCF12, TENT2, TESC, THADA, THSD4, TJP1, TKT, TMC5, TMPO, TMSB10, TNPO3, TNRC18, TOP2A,
TPI1, TPR, TPX2, TRAP1, TTC17, TUBA1B, TUBB, U2SURP, UBA2, UBAP2, UBB, UBE2G1, UBE2R2, UBE3A, UBL4A, UBN1, UBN2, UBTF, UGGT1, UNC13B, UNK, URI1, USP32, USP34, USP8,
UTP20, UXS1, VAPA, VCAN, VCP, VIM, VPS72, WDPCP, WDR33, WNK1, WWC1, WWOX, XIAP, XPO1, XRCC5, YME1L1, YWHAE, ZFAND3, ZFHX3, ZFR, ZNF146, ZNF280C, ZNF518A, ZNF652, ZRANB3

Gene list: A549 BARASERTIB 10NM 72H
